Organism: Homo sapiens
Source: Harmonizome dataset Tahoe Therapeutics Tahoe 100M Perturbation Atlas
Set type: drug perturbation
Association: gene-drug perturbation associations by differential expression of gene following drug perturbation
Measurement: gene expression by RNA-seq

Increased expression (100):
ENO1 HSP90AA1 PTMA EGR1 INTS6 HSP90AB1 PKM FTL RPS12 TLN1 TMSB10 MT2A RAB7A KRT19 LOC112694756 RPS3 ACTG1 PGK1 RPL4 CTNNA1 HIVEP2 CALM1 ENO2 PPP1R15A RPL18
RPL13A NQO1 SLC38A1 DNAJA1 RPL12 YWHAB IGF2 RPS6 PIK3R3 BRD2 TPI1 ATF4 ERRFI1 LRRC23 PSD3 SP100 LDHA AKAP12 SRRM2 SDC4 RPL37A CADPS RPS27A SERPINB1 RPS17
HERC4 GSE1 IGFBP3 KRT18 RPS27 S100A10 HLA-B AREG GPATCH2L ANGPTL4 SERPINE2 RACK1 RPS2 LIMA1 RPL5 ENAH FN1 SPTBN1 TPM3 POTEF LMNA EGFR RPS29 HLA-A PLCB1
RPL26 ZEB1 ZFP36L1 INTS3 PPP1R13B STC1 SEMA3B CDCP1 PDLIM5 ASAP2 YARS1 JUN IFI6 ERC2 RPL30 ARID1A BZW2 CNN3 NUCB2 MYL6 RPS8 GPC6 SLCO1B3-SLCO1B7 APLP2 MPRIP

Decreased expression (100):
GAPDH, FAT1, AHNAK, HSP90B1, IMMP2L, PRELID2, HSPA5, CANX, TXNRD1, FHIT, KDM4C, RAD51B, LRBA, NFAT5, NDRG1, PDIA3, MED13L, RPLP0, HSPD1, PPP2R2A, ZFAND3, JMJD1C, ERO1A, EEF2, ZNF292,
KRT8, YWHAZ, DLG1, BIRC6, AP3B1, HELZ, EIF4G2, PAN3, PATJ, FAF1, APP, FHIP1A, DSG2, CTNND1, ZC3H12B, CLTC, PUM2, DDX17, SCD, SSH2, MLLT10, MBD5, N4BP2L2, TNKS, AGAP1,
STRN3, RHOA, ZCCHC7, BBX, DENND1A, HNRNPK, HNRNPA2B1, SYNCRIP, PAICS, LPP, EEF1A1, LMAN1, FAM117B, CNOT1, CEP95, ARHGEF12, ACBD6, RLF, CD2AP, MYOF, MSI2, TENM3, UBE2K, KDM2A, ANK3,
RBM26, PLOD2, PAFAH1B1, DEK, POLR2A, DYNC1H1, NUP153, HNRNPD, COPA, DENND4C, TMEM263, ZC3H11A, PTGES3, RBPJ, ZMYM2, ETNK1, MYCBP2, PPP1CB, NF1, ZNF638, HNRNPU, BRWD3, TLK1, BTBD9, WAC

Set: SBI-0640756_HCT15
SBI-0640756 perturbation in HCT15 cell line (Tahoe Therapeutics)
